BRD-K71758378
Homo sapiens, Harmonizome dataset LINCS L1000 CMAP Chemical Perturbation Consensus Signatures

Set type: small molecule perturbation
Association: gene-small molecule associations by differential expression of gene following small molecule perturbation
Measurement: gene expression by L1000 assay

Increased expression (225):
PYCR1, SLC6A8, WIPI2, PIAS1, ZNF34, NCAM1, UBE2O, BSCL2, TMED3, MVB12B, KCNB1, SLC2A11, IDH2, CATSPERB, GALNS, GAK, B3GALT5, CTSW, DPP6, PRR5, ADAP1, MYL1, CNP, STYK1, SPINK4,
WRAP53, SETD2, KDM4C, TMEM51, CCL5, GLA, CYB561D2, TXN2, ZNF446, LYST, ATP5F1B, ACTL8, MRNIP, WRAP73, RPUSD2, KIAA0930, CD8A, EPHB4, RNF123, RPS28, PRKRIP1, MLF2, SOSTDC1, HEXA, OAZ2,
TRANK1, XKR8, PIK3R3, HIP1R, RHPN1-AS1, PARP16, KLRK1, ARHGAP44, CDC34, FAM117A, H1-10, ZFC3H1, VWA5A, CEP104, RANBP10, CDK5RAP1, DNAJC11, APBA2, SLC26A6, LRRC14, ERCC3, ST13, PSMD3, REG1A, GNLY,
SGTA, KLHL18, DENND4C, VPS33B, SLC25A38, SPAM1, TULP3, TRAF3IP3, FASTK, MED9, PCNT, HAGH, AGBL2, ASIC3, CWH43, SLITRK2, LRPAP1, KDM5A, TRIM52, SPSB3, SULT4A1, TARP, MYD88, GLB1L2, TCEAL2,
ADPGK, USH1C, SLC6A16, PMM1, FOXO3, ZNF280A, HTR4, INTS15, RAB26, REEP2, TST, LRRC19, TOP3B, UBN1, IFNA14, LIMS2, STARD3, SH2B1, GABRB1, PCDH9, FLRT1, PTGDR, SEMA6A, NEMP1, IL10RA,
SPECC1L, P4HB, TSGA10, INTS11, ANGPTL4, KLRG1, TRMU, TESK2, FAXDC2, DCLK2, LGR5, RECQL4, USP47, BCORL1, MGAT4C, BBS4, MAGEB2, KLHL22, DLG3, SLC16A10, TK1, CYB5R3, CBY1, CENPM, SNRPA,
MICAL3, CDK11A, PEX11A, DCTN2, SAXO6, TAS2R1, XRCC6, SOD1, RHD, STRADA, RNF40, HMG20B, ZNF507, GCC1, CHD8, GALR3, RNASEL, AAR2, CHIA, SLC26A10P, ZG16, PLCH1, TRAIP, UBE2L3, KCNN2,
MS4A12, ACO1, EPB41, FGD6, ORC1, CXXC1, CRAT, VAMP1, OGFR, DCAF11, SMAD5-AS1, PRRG4, RAD54L2, REG3A, SNF8, ZER1, ATOH1, IFFO1, SDF4, ZSCAN32, POLDIP3, TTC21B, TOP1, DSCR4, CTNNBL1,
H2AC25, PRPF8, PIAS4, GNAZ, CDC25C, MAP2K2, FCER1G, ZNF174, ICMT, KBTBD11, INTS1, ZNF3, TEX2, MACROH2A1, CEP290, BLCAP, KIF20B, TUBAL3, ZC3HAV1, ACSBG1, BANP, IL13RA1, TUBBP5, TRIM62, KIF20A

Decreased expression (202):
SEH1L, WDR3, NAB1, NXT1, WSB2, SEM1, TMEM185B, CCN2, LIF, SPANXD, FTSJ1, LSM6, CCDC90B, SMYD2, EEF1E1, ACVR1, NUDT3, MYL12A, SLC25A32, GLS, PDCD2, HADHB, DIMT1, ATP5PB, IL6ST,
IER3, FABP4, MCL1, RAP1A, PTPN2, SERPINE1, SNRPB2, SERPINA10, DUSP6, BHLHE40, PFDN4, PRR4, UBL4A, RMDN1, PSMG1, AHR, SMAD3, PNO1, PAK1IP1, CACNA1S, PRB3, APOC3, PPP4R1, TJP2, POGK,
SLC20A1, MED28, NEUROD4, MYC, DNASE1L1, SPRR2B, CTNNA3, RPS27L, ALDH1A3, C4BPB, WDR43, NRAS, SNRPG, IL36A, C5, FGL1, COL5A1, DARS1, TM4SF1, RDH14, WDR12, PPRC1, KCNB2, ACADL, GTF3C2,
FGF21, SPIDR, KRT16, ENC1, BDH2, BYSL, PPA1, ACSL4, ZPR1, SLC43A3, DCBLD2, LAMB3, CD302, OLFML3, GSDME, APOA1, MGAT2, MTMR2, VTN, EMP1, SUPT7L, RAN, HNRNPH3, RARA, IL36G,
SFN, LAMC2, VAPA, HTRA2, LXN, MCUR1, OR10H1, SGCE, TRDMT1, ADAM12, FANCL, HSBP1, SERPINC1, PXDC1, FHL2, C1D, TNFRSF4, DEFB4A, TMEM126B, SS18, KRT17, TRMT1, SPIN1, S100A2, ALPP,
ERO1A, ACTL6A, NPR3, PUS1, SOCS3, METTL18, FOXA2, BCAS2, NCBP2, UTP11, VBP1, BRIX1, FOLR1, FHL3, C7, FASTKD3, HSD17B8, B3GALNT1, PTPN12, TMX1, SPRR1A, TFB2M, PAM, MARCKS, GLRX2,
SPATS2L, TFPI, TRAF3, MYL12B, MAP4K3, IGF1R, RPL3L, SLC25A24, NOAZFP, AIMP2, LAMTOR3, VGLL3, SNRPE, ERAP1, EGR1, ITGB8, NTAQ1, SUMO3, DPY19L4, OR2H1, NOP16, FLOT1, NUP62, PTPN21, NABP1,
LYPLA1, FASTKD2, SERBP1, LMCD1, SREK1, UBA2, SSX3, KRT14, AHSG, SNRNP27, MYH13, JUNB, DDX19A, SPRY2, SLC1A7, FEZ2, NNMT, CCDC6, COX7A1, IBA57, MBIP, SERTAD3, IL27RA, FADD, CLNS1A,
YIPF4, PKP1
